# beclometasone-4580

Organism: Homo sapiens
Source: Harmonizome dataset CMAP Signatures of Differentially Expressed Genes for Small Molecules
Set type: small molecule perturbation
Association: gene-small molecule associations by differential expression of gene following small molecule perturbation
Measurement: gene expression by microarray

Increased expression (98):
ABCB9, ACTG2, AFDN, AGT, ANGPTL4, ARHGEF2, ARTN, BTG2, C1orf116, CACNB1, CAMK2B, CASP2, CAV2, CEBPD, CIDEC, CLDN1, CLTCL1, COL3A1, CREM, CTNND2, CXCR3, DPYSL4, DUSP1, EFNB2, FASLG,
FDX1, FLT1, GARNL3, GCNT3, GK2, GPM6B, GPNMB, GPR137, GRM7, H2AC4, HLCS, HOXD9, HPS1, HTR1B, IL6R, KCNMA1, KDM6B, KLHL28, LAT2, LCOR, LGALS8, LILRB3, LMAN1, LRRC23, LY6G6C,
LYVE1, MCL1, MCOLN3, MDM2, MT1HL1, MT1X, MYL4, NAV2, NCLN, NNMT, NR4A1, PALM, PER1, PLAT, POFUT1, PRTN3, PTGER3, PYY, RAD23B, RAP1GAP2, RASAL2, RBFOX1, REEP1, RNASE4, RYR2,
SC5D, SCNN1A, SLC30A5, SNAI2, SOX15, SPRED2, SPTBN1, STS, SUSD5, TG, TGS1, THBS1, TLR2, TM4SF4, TNIK, TSC22D3, TTLL1, UBE3A, WSB1, ZCCHC4, ZFP2, ZFP36L2, ZMYND8

Decreased expression (100):
- ACSL5 (acyl-CoA synthetase long chain family member 5)
- AEN (apoptosis enhancing nuclease)
- ALOX12P2 (arachidonate 12-lipoxygenase pseudogene 2)
- APBB3 (amyloid beta precursor protein binding family B member 3)
- APOLD1 (apolipoprotein L domain containing 1)
- ARL14 (ARF like GTPase 14)
- ATP1A3 (ATPase Na+/K+ transporting subunit alpha 3)
- BEND5 (BEN domain containing 5)
- BICC1 (BicC family RNA binding protein 1)
- BRINP2 (BMP/retinoic acid inducible neural specific 2)
- C1orf105 (chromosome 1 open reading frame 105)
- C22orf46P (chromosome 22 open reading frame 46, pseudogene)
- CARD8 (caspase recruitment domain family member 8)
- CCP110 (centriolar coiled-coil protein 110)
- CES3 (carboxylesterase 3)
- CHST10 (carbohydrate sulfotransferase 10)
- CHST8 (carbohydrate sulfotransferase 8)
- CIDEB (cell death inducing DFFA like effector b)
- CLBA1 (clathrin binding box of aftiphilin containing 1)
- CLDN11 (claudin 11)
- CLSTN3 (calsyntenin 3)
- CNTNAP3B (contactin associated protein family member 3B)
- COL9A3 (collagen type IX alpha 3 chain)
- CPA4 (carboxypeptidase A4)
- CPNE7 (copine 7)
- CRY2 (cryptochrome circadian regulator 2)
- CSF1R (colony stimulating factor 1 receptor)
- DNAJA4 (DnaJ heat shock protein family (Hsp40) member A4)
- ELMO3 (engulfment and cell motility 3)
- EN2 (engrailed homeobox 2)
- FA2H (fatty acid 2-hydroxylase)
- FAABTP (fatty acid amide binding transmembrane protein)
- FAAP24 (FA core complex associated protein 24)
- FBRS (fibrosin)
- FCGR2A (Fc gamma receptor IIa)
- FLI1 (Fli-1 proto-oncogene, ETS transcription factor)
- GAS2 (growth arrest specific 2)
- GDPD3 (glycerophosphodiester phosphodiesterase domain containing 3)
- GIT1 (GIT ArfGAP 1)
- GMPR (guanosine monophosphate reductase)
- GNL3LP1 (G protein nucleolar 3 like pseudogene 1)
- GRAMD1C (GRAM domain containing 1C)
- HDAC11 (histone deacetylase 11)
- HOXA4 (homeobox A4)
- HSD17B14 (hydroxysteroid 17-beta dehydrogenase 14)
- IFIT2 (interferon induced protein with tetratricopeptide repeats 2)
- IFT54 (intraflagellar transport 54)
- IL11RA (interleukin 11 receptor subunit alpha)
- IL17RB (interleukin 17 receptor B)
- IL1B (interleukin 1 beta)
- IL7 (interleukin 7)
- KCTD17 (potassium channel tetramerization domain containing 17)
- KRT86 (keratin 86)
- LHPP (phospholysine phosphohistidine inorganic pyrophosphate phosphatase)
- LYPD1 (LY6/PLAUR domain containing 1)
- MINDY1 (MINDY lysine 48 deubiquitinase 1)
- MLYCD (malonyl-CoA decarboxylase)
- MNMIP1 (manchette microtubule inner protein 1)
- MRNIP (MRN complex interacting protein)
- MXD3 (MAX dimerization protein 3)
- MXRA8 (matrix remodeling associated 8)
- NT5M (5',3'-nucleotidase, mitochondrial)
- OR1G1 (olfactory receptor family 1 subfamily G member 1)
- PAK6 (p21 (RAC1) activated kinase 6)
- PDE6B (phosphodiesterase 6B)
- PDE6C (phosphodiesterase 6C)
- PDLIM2 (PDZ and LIM domain 2)
- PIN1P1 (peptidylprolyl cis/trans isomerase, NIMA-interacting 1 pseudogene 1)
- PLCXD1 (phosphatidylinositol specific phospholipase C X domain containing 1)
- PLD2 (phospholipase D2)
- PPP1R3C (protein phosphatase 1 regulatory subunit 3C)
- RHPN1-AS1 (RHPN1 antisense RNA 1)
- RIGI (RNA sensor RIG-I)
- SAA4 (serum amyloid A4, constitutive)
- SCARA3 (scavenger receptor class A member 3)
- SCGB2A2 (secretoglobin family 2A member 2)
- SIRAL2 (SIR2 antiphage like 2)
- SLC67A1 (solute carrier family 67 member 1)
- SLC68A1 (solute carrier family 68 member 1)
- SLC9A8 (solute carrier family 9 member A8)
- SMPD2 (sphingomyelin phosphodiesterase 2)
- SOBP (sine oculis binding protein homolog)
- STAC (SH3 and cysteine rich domain)
- TBKBP1 (TBK1 binding protein 1)
- TCTN2 (tectonic family member 2)
- THBS3 (thrombospondin 3)
- THRAP3 (thyroid hormone receptor associated protein 3)
- TIAM2 (TIAM Rac1 associated GEF 2)
- TIMP4 (TIMP metallopeptidase inhibitor 4)
- TONSL (tonsoku like, DNA repair protein)
- TSC22D4 (TSC22 domain family member 4)
- TSPOAP1 (TSPO associated protein 1)
- UAP1L1 (UDP-N-acetylglucosamine pyrophosphorylase 1 like 1)
- VN1R1 (vomeronasal 1 receptor 1)
- WNT7A (Wnt family member 7A)
- ZBTB22 (zinc finger and BTB domain containing 22)
- ZFHX2 (zinc finger homeobox 2)
- ZFHX3 (zinc finger homeobox 3)
- ZNF749 (zinc finger protein 749)
- ZNF76 (zinc finger protein 76)
